# Cftr OE mouse GSE4512 sample 1035

Organism: Mus musculus
Source: Enrichr library Gene Perturbations from GEO
Set type: genes differentially expressed after knockdown, knockout, mutation or overexpression of the named gene
Resource: http://www.ncbi.nlm.nih.gov/geo/

Up-regulated or higher (305):
Xlr4c, Scgb3a1, Pkd2, Acadm, Ly6c1, Klf9, Rab11b, Esd, Adgre5, BC094435, Anp32b, Rsu1, Gucy1b1, Sash1, Irf1, Tspan9, Atp5f1e, Ogn, Hsd11b1, Tpm3, Sumo2, Mcl1, Ccni, Nsfl1c, Mmadhc,
Fmo2, Csnk1g2, Serpinb6a, Capns1, Cyp4b1, Slc34a2, 1200016E24RIK, Gm11702, Fermt2, S100a9, Slc25a39, Scube2, Lbr, Ddx3x, Gpx3, Acvrl1, Cox4i1, Cltc, Eif1, Tmem205, Thsd1, Lrrc58, Hnrnph2, Vps4b, Fn1,
Cdc42ep4, Hpgd, Lpin2, Arfgef1, Pdcd10, Rpl37a, Saraf, Mgp, Gsta3, Arhgef18, Ahnak, Ajuba, Klhl5, Tprg1l, Dnaja1, Snrnp27, Abhd4, Ramp2, Rack1, Pde4b, Rps28, C3, Dapk1, Cst3, Rps29,
Rpl36a, Gm10335, LOC630855, Lamp1, Rps3, Clint1, Myl12a, Rpl12, Ear2, Rnf145, U2af2, Lclat1, Tmbim1, Sypl1, Pabpc1, Anapc5, Calm2, Serpina3n, Tgtp1, Serpinb9, Hmgb1, Ctsh, Serping1, Hpcal1, Clk1,
Rab10, Sncb, Wasf2, Ifitm3, Sult1a1, Atp6v0e, Pou2f3, Ephx1, Reck, Macf1, Tek, Cd74, Hspb1, Atp6v0c, Fhl1, Nfkbia, Cd52, Pcolce2, Creld1, S100a8, Wtap, Spp1, Igkv8-30, Itpkb, Ndfip1,
Gm7334, Tagln, Gstp1, Sqstm1, Gpx4, Myl6, Sparcl1, Plaur, Hc, Tppp3, Myh14, Igtp, Abca8a, Eif4h, Cox6a1, Gm16374, Pdgfra, Tgm2, Rplp2, Ehd4, Aox3, Copa, Stat3, Efnb2, H2-T23,
Wars1, Rps3a1, Itga6, Hp, Marcks, Bmp6, Rsrp1, Map7d1, Sftpd, Rpl23a, Plekha2, Gm12481, H2-Q6, Trim28, Ighg1, Snx17, Hspa1b, Aldh1a1, Gm10709, Rpl31-ps12, Crim1, Ucp2, Dpt, Atp5f1b, Ndufa1,
Slc12a2, Plpp3, AY036118, Gimap4, Uimc1, Rnasek, Dap, Pmp22, Ptprb, Pecam1, Psmc5, Gsk3a, Rps21, Plvap, Gstt1, Cald1, Ankrd44, Skil, Rps27rt, Add1, Cebpd, Cfap141, Cyb5a, 1200015M12Rik, Cavin2,
Psma2, TAZ, Slc3a2, Atp5mj, Tsc22d1, Akr1c14, Rpl39, B230219D22Rik, Gpx1, LOC100503721, Jchain, H2bc13, Lamp2, Gbp2, Tns1, Dock9, Cggbp1, Ankrd33b, Snrk, Rpl14-ps1, Glul, Ube2d3, Picalm, Aldh3a1, Xdh,
Tnks2, Hnrnpab, Crip2, Eif3f, Myadm, Dennd5a, Klhl9, Bgn, Adamtsl4, Dusp1, Elovl5, Tsc22d3, Hyou1, Neat1, Lyz2, Tmbim6, E430024C06RIK, Gbp8, Ets2, Notch3, Prdx6, Farp1, Alas2, Ubc, Hspa1a,
Slc43a3, Txn1, Mpc1, Igfbp6, Tcf21, Gm19579, Inpp5j, Ifitm2, Sptan1, Slc71a2, Ifi47, Ybx1, Atp5pd, Rpl13a, Pgrmc1, Rpl13, Rela, Errfi1, Rps17, Ifitm1, Hopx, Eno1b, Gm13430, Slc25a3, Lyve1,
Cyp1a1, Arl3, Thbd, Spon1, Igh-VJ558, Dstn, Rhoc, Slc38a2, Gdpd3, Eif3b, Aprt, Rps23, Rpl26, Dnajb1, Igkv6-23, 3930401B19Rik, Scgb1a1, Limch1, Ddit4, Rpl28, Ccnl1, Tspan7, Fmo1, Cd99, Cnn2,
Tent5c, Cldn5, Ankrd13a, Klf15, Mesd

Down-regulated or lower (295):
Ushbp1 Dynll1 Commd1 Rab8a Marveld1 Prickle1 Sox18 Bag1 Oasl2 Rps26 Rps4x Cxcl17 Ier3 Ddost Rps27l Zfand6 Actg1 Pea15a Ccz1 Nap1l4 Hint2 Elovl1 Rps7 Tgfb1 Xbp1
Dbp Rps2 Psap Manf Hmgn2-ps1 Col4a1 Tpm4 Klf2 Sparc Mrpl2 Dusp6 Crip1 Rhob Irs1 Egr1 Rps5 S100a16 Tax1bp3 Hmgn1 Ssna1 Vim Tspan13 Plac8 Gm8225 Hs2st1
Lpcat1 Syvn1 Lgmn Ces1d Calm1 M6pr Pdpn Fbln5 Uqcrb Ftl1 Tuba1b Ctsc Sftpc H2ac23 Tcl1b3 Higd1c Rabac1 Tmsb4x Gm6402 Bcam Arhgdib Laptm4a Fbxl20 Nr1d2 Arln
GM3601 Rpl35a Cav1 Hbb-b1 Vamp8 Adamts1 Arl1 Rbm3 Clic1 Mia2 Zfp36 Cat Tma7 Chchd2l2 Anxa1 Lsp1 Rheb Hspe1 Mbnl1 Gng11 Abcg1 Ets1 Ppia Scd1 Kdm3b
Rpl17-ps9 Gm20777 Rgs2 Ccnd1 BC005624 Rpl11 Etfb Vmp1 Nme2 Uba52 Rps6-ps4 Srp54a Irf7 Selenoh H2-K1 Ptma Fam174b Psmb8 Plk2 Wnk1 Ppid Tmem176b Aqp5 Gabarap Nek9
Cyp2s1 Anxa3 Cystm1 Coxfa4 S100a6 Ifit3 Btg2 Eif4a2 Smpd1 Por Oaz1 H3f3a Rpl8 Lasp1 Jup Morf4l2 Npnt Lsm3 Mdh1 Gabrp H2az1 Ubald1 Rps15a LOC100044627 Ly6a
Uba1 Hspa5 Rps15 Rpl27 Ier2 Jun Actr2 Ftl2-ps Ccn1 Rpl23 Ugt1a10 Tmem100 Selenof Lgals3bp Gm4076 Sec24c Sftpb S100a13 Ear12 Spata13 Slc39a8 Ctss GM20253 Mcfd2 Scgb3a2
B2m Hnrnpk D530037H12Rik Ppp2r1a Col3a1 Iscu Fos Tagln2 Cdc42 Hspa8 Selenot Rpl27a Serinc3 Col6a2 Methig1 Ifi27l2a Napsa Tapbp Rps14 Mfap4 Cyc1 Dnajb2 Kctd10 Ppp2cb Parp12
Ptprc Cfl1 Papss1 Acaa1a Icam1 Tnfrsf1a Serpinb6b Gnb1 Prkag1 Rpl22 Pon1 Cd24a Nhsl3 Arpc3 Psma4 Gm5805 Vbp1 Rpl22l1 Eef1a1 Cxcl15 Pacsin2 Rp9 Cbr2 Sat1 Amotl2
Cxcr4 Ccl21a Rps27a Atox1 Hyal2 Acat2 Nrep Matn4 Hax1 GM19558 Eef2 Rps16-ps2 Cr1l Gm3150 Prdx1 Npc2 Fis1 Cited2 Dcxr Csrp1 Fxyd5 Ear3 Chil3 BC031181 Klf4
Rtp4 Alas1 Cyp2f2 Cops7a Jund Aamp Ackr3 Foxa2 Bhlhe40 Wfdc2 Tcim Serpinh1 Tmem14c Ywhae Nr1d1 Dctn2 Txndc5 Itm2c Bri3 Ube2n Oaz2 Usp18 Cbfb Atp5mc3 Fads1 Sox7
Ppm1m Arhgef12 Il18 Ifit1 Fau Psenen Capza2 Lgals1 Rtn4 Lsm7 Scn7a Agrn Ssr3 Strn4 Cox7a2 Junb Tceal9 Erh Ldha

Study: GSE4512
